Gene set: Ro60 Autoantigen Binds Retroelements GSE72420 1
Species: Homo sapiens
Database: Enrichr library RNAseq Automatic GEO Signatures Human
Study: GSE72420
Set type: genes differentially expressed between conditions of a GEO RNA-seq study

Up-regulated or higher (250):
ABCA1, AC002429.5, ACOT9, ADAR, ADCY2, ADIPOQ, AIM2, ALG14, AP5B1, APOBEC3A, ARHGAP28, ARLN, ASB18, ATP6V0E1, ATP6V1G1, B2M, BATF2, BCL2L14, BCL2L15, BLOC1S1, BLZF1, BMAL2, BRCA1, BTN2A3P, BTN3A1,
C12orf60, C1GALT1C1, CACNA1A, CARD16, CARD17P, CARINH, CASP1, CCBE1, CCDC200, CCR1, CEACAM1, CHKB-CPT1B, CHMP5, CHST5, CIMAP1B, CKAP2L, CKLF, CLIC1, CMPK2, CMTR1, CNIH4, COX7A2, CPT1B, CRPPA, CSTA,
CTC-479C5.12, CTD-2521M24.4, DBF4B, DBI, DCTN6, DDIT3, DDX25, DDX60, DDX60L, DHX58, DNAJA1, DNTTIP2, DSG3, DTX3L, DUXAP7, DYNLT1, EIF2AK2, EMP2, ENPP6, EPSTI1, ERN2, FCGR1A, FCGR1BP, FRRS1L, FUT9,
GADD45B, GHR, GLRX, GNG4, GPR37L1, GREM1, GRIPAP1, GTF2B, GTPBP1, GTPBP2, HAP1, HARBI1, HCAR1, HELZ2, HERC5, HERC6, HMGB2, HSD17B2, HSPA4L, HSPB9, ICA1, IFI16, IFI35, IFI44, IFI44L,
IFI6, IFIH1, IFIT1, IFIT2, IFIT3, IFIT5, IFITM1, IGBP1, IGF2BP3, IL1RN, INMT, IRF7, ISG15, ISG20, ISY1, KIF18B, KIN, LA16C-431H6.6, LTAP1, LUZP2, LY6E, MAD2L1BP, MAS1, MATCAP1, MCF2L2,
MCTS1, MED28, MOB3C, MR1, MRPS17P1, MRPS18C, MRPS22, MX1, MX2, MYCBPAP, MYL12A, MYL6, MYO15A, NCMAP, NDC80, NDUFB3, NEGR1, NEXN, NLRC5, NMI, NOTCH2NLA, NTNG2, NUDT18, OAS1, OAS2,
OAS3, OASL, ODAPH, OPRD1, PABIR3, PARP10, PARP12, PARP14, PARP9, PATL2, PCLAF, PCMT1, PDLIM3, PDPN, PHF11, PINLYP, PKD1L2, PLA2R1, PLSCR1, POMP, PPP5D1P, PSMA3, PSMA6, PTPRVP, PXT1,
REC8, RHBG, RIGI, RNF213, RP11-468E2.4, RP11-583F2.1, RP11-586D19.1, RP11-665C16.9, RP11-69H7.2, RPL23AP1, RPL26L1, RPL39L, RSAD2, RUFY4, S100A8, SAMD5, SAMD9, SAMD9L, SARNP, SAT1, SCO2, SEC11A, SENP8, SERPING1, SF3B6,
SIGLEC1, SKA1, SLC29A4, SLC52A1, SLU7, SMIM31, SMTNL1, SNRPD1, SP100, SP110, SPATS2L, SPC24, SRP14, STAP2, STAT1, STAT2, STMND1, SZT2, TASL, TDRD7, TMC7, TMEM60, TMPRSS2, TNFAIP6, TNFSF10,
TNFSF13B, TPD52L1, TRIM22, TRIM34, TRIM38, TRIM56, TRIM6, TRIM69, TRIM72, TSLIG1, TTC21A, TXN, TYMP, VGLL3, VPS9D1, WFDC1, XAF1, ZBP1, ZBTB8A, ZCCHC2, ZMAT2, ZNF350, ZNF557, ZNF99, ZNG1C

Down-regulated or lower (250):
NXPH4 ARF6 PYCR2 MID2 CSNK2A1 EDAR SYVN1 NR1D1 YLPM1 CS VAT1 TMEM109 SAMD1 DERL1 ZBED3 CH507-9B2.9 FAM43A IL34 AMOT CNNM4 PITPNB CHERP SUFU CDYL OBSL1
UBE2I ESYT1 CUX2 TMEM39B NDRG2 CHST14 DNAAF5 ZNF317 ENG BAG3 NAB2 KLK1 PITPNC1 CD207 FBLN2 IL5RA WBP11 EFNA3 SERPINH1 ADAM12 ARHGEF7 KLHDC7A PHEX PLD4 CNNM3
SIN3A LYPD2 ANP32B KRT18 CDRT4 MAP2K5 ADAM1A CBLL1 SCRN1 EIF4ENIF1 CAPN5 COQ8A TENT5B CD74 WDR82 SH3BP4 TSPAN15 NUP93 ADGRG6 ALDOC CTSF TSHZ1 IL17RE TULP3 HMCES
CNN3 ZNF395 MEX3B CACNG6 CHAMP1 GSPT2 KCNA5 TMIE CITED2 ALOX15 TFCP2 PCYOX1 HNRNPD VEGFB TAF4 FBXL17 CXCR3 USP11 MARCKSL1 CKB RP11-203M5.6 ADI1 BCOR GEMIN4 GPD1L
PABPC4 VDAC2 TPBG CSRNP2 FAT4 LSM14B PNMA1 CD4 ST13 KCTD10 SH3GL1P3 DHRS3 RBM15B PCDH1 ASPNAT DBNDD1 REEP6 FBXW11 TP53 KRT5 ATXN2 LDB2 FOXP4 PRAG1 TSPYL1
CHRAC1 COL5A1 RBM14 PTBP1 IRF2BP2 SPECC1L SALL2 FAM3D COL6A1 SLC4A3 APBA1 SART3 IDH3G DCANP1 ADNP MOAP1 PGRMC2 SOX12 PMP22 HSP90AB1 SIGLEC10 ZBTB9 DDX42 SPMIP4 PRPF4
MACO1 KCNK10 ZFYVE9 HVCN1 DBP SLC25A1 PRSS35 IGFBP6 FGD1 EPHA2 LYPD1 AHCYL2 TOB2 SEMA7A SMARCC1 FHL1 DNASE1L3 GATA2 HNRNPL KHSRP CDHR1 TSR2 RNF44 TTC9 PRSS22
RUNX1 TMEM132C QRICH1 FAM168B NELFA TAF3 SRRM1 EFNB1 YY1 TERF2 TNFRSF21 TAF6 KHDRBS1 ENPP3 KLHL25 SHD SNX9 MMP28 MT-CYB GATA3 CYTH3 SEZ6L SLC45A3 CDIP1 COLQ
YTHDF1 PALD1 SPOCK2 PATZ1 ZNF574 USP27X PABPC1 NCOA5 KRT86 SCARA5 RBM4B PYGO2 BRI3BP MT-ND4L HRH4 SLC4A10 AJAP1 ARHGAP17 BAHD1 CYSLTR2 FEZ1 LRRC47 MT-ND3 WDR45B PEX5
GEM HNRNPA0 GPI APBB1 DHCR7 TRBV6-4 ALDH5A1 LDOC1 RAE1 RASD1 KRT81 ZNF212 THBS2 LMO7 ELAVL1 PJA1 PPM1G SCAF4 GTF3C2 INTS5 LUC7L2 POM121C NFATC1 PTGDR2 HNRNPUL1
